# Indacaterol (maleate)_SW48

Organism: Homo sapiens
Source: Harmonizome dataset Tahoe Therapeutics Tahoe 100M Perturbation Atlas
Set type: drug perturbation
Association: gene-drug perturbation associations by differential expression of gene following drug perturbation
Measurement: gene expression by RNA-seq

Indacaterol (maleate) perturbation in SW48 cell line (Tahoe Therapeutics)

Increased expression (100):
- AREG (amphiregulin)
- LMO7 (LIM domain 7)
- PPP2R2A (protein phosphatase 2 regulatory subunit Balpha)
- GOLGA4 (golgin A4)
- CD36 (CD36 molecule (CD36 blood group))
- PABPC1 (poly(A) binding protein cytoplasmic 1)
- HSP90AB1 (heat shock protein 90 alpha family class B member 1)
- TXNRD1 (thioredoxin reductase 1)
- ITPRID2 (ITPR interacting domain containing 2)
- PDE4B (phosphodiesterase 4B)
- OXR1 (oxidation resistance 1)
- ERO1A (endoplasmic reticulum oxidoreductase 1 alpha)
- RNF43 (ring finger protein 43)
- EREG (epiregulin)
- P4HA1 (prolyl 4-hydroxylase subunit alpha 1)
- TSC22D2 (TSC22 domain family member 2)
- RUNX2 (RUNX family transcription factor 2)
- KMT2C (lysine methyltransferase 2C)
- STRN3 (striatin 3)
- KDM6A (lysine demethylase 6A)
- ZMYM2 (zinc finger MYM-type containing 2)
- MED13L (mediator complex subunit 13L)
- ANXA1 (annexin A1)
- TOP1 (DNA topoisomerase I)
- RNF145 (ring finger protein 145)
- OGA (O-GlcNAcase)
- FAT1 (FAT atypical cadherin 1)
- MAP4K5 (mitogen-activated protein kinase kinase kinase kinase 5)
- FHIP1A (FHF complex subunit HOOK interacting protein 1A)
- WAC (WW domain containing adaptor with coiled-coil)
- PUM2 (pumilio RNA binding family member 2)
- TBL1XR1 (TBL1X/Y related 1)
- GCLC (glutamate-cysteine ligase catalytic subunit)
- EZR (ezrin)
- NUP58 (nucleoporin 58)
- RANBP9 (RAN binding protein 9)
- PPFIBP1 (PPFIB scaffold protein 1)
- RICTOR (RPTOR independent companion of MTOR complex 2)
- GNAT3 (G protein subunit alpha transducin 3)
- CCNL1 (cyclin L1)
- DSCAM (DS cell adhesion molecule)
- ZNF292 (zinc finger protein 292)
- PTBP2 (polypyrimidine tract binding protein 2)
- COPA (coat protein complex I subunit alpha)
- MGAT5 (alpha-1,6-mannosylglycoprotein 6-beta-N-acetylglucosaminyltransferase)
- RPS6 (ribosomal protein S6)
- USP6NL (USP6 N-terminal like)
- PRRC2C (proline rich coiled-coil 2C)
- WDR43 (WD repeat domain 43)
- USP3 (ubiquitin specific peptidase 3)
- NCEH1 (neutral cholesterol ester hydrolase 1)
- TAX1BP1 (Tax1 binding protein 1)
- TOP2B (DNA topoisomerase II beta)
- NCKAP1 (NCK associated protein 1)
- UBA6 (ubiquitin like modifier activating enzyme 6)
- MARK3 (microtubule affinity regulating kinase 3)
- PPP4R3A (protein phosphatase 4 regulatory subunit 3A)
- BIRC3 (baculoviral IAP repeat containing 3)
- DHX15 (DEAH-box helicase 15)
- YAP1 (Yes1 associated transcriptional regulator)
- PLAUR (plasminogen activator, urokinase receptor)
- DYRK1A (dual specificity tyrosine phosphorylation regulated kinase 1A)
- TAF1D (TATA-box binding protein associated factor, RNA polymerase I subunit D)
- RALA (RAS like proto-oncogene A)
- NPEPPS (aminopeptidase puromycin sensitive)
- GPBP1 (GC-rich promoter binding protein 1)
- EGFR (epidermal growth factor receptor)
- EEF2 (eukaryotic translation elongation factor 2)
- SLC20A1 (solute carrier family 20 member 1)
- COG5 (component of oligomeric golgi complex 5)
- NEK7 (NIMA related kinase 7)
- KCNK1 (potassium two pore domain channel subfamily K member 1)
- ANXA11 (annexin A11)
- EIF4A2 (eukaryotic translation initiation factor 4A2)
- RBM39 (RNA binding motif protein 39)
- ZNRF3 (zinc and ring finger 3)
- MAP2K4 (mitogen-activated protein kinase kinase 4)
- PPP2R5E (protein phosphatase 2 regulatory subunit B'epsilon)
- CARD16 (caspase recruitment domain family member 16)
- RTN4 (reticulon 4)
- EIF3A (eukaryotic translation initiation factor 3 subunit A)
- ECT2 (epithelial cell transforming 2)
- ATP11B (ATPase phospholipid transporting 11B (putative))
- TNFRSF10B (TNF receptor superfamily member 10b)
- KTN1 (kinectin 1)
- PIK3C2A (phosphatidylinositol-4-phosphate 3-kinase catalytic subunit type 2 alpha)
- SPAG9 (sperm associated antigen 9)
- TNPO1 (transportin 1)
- CDC73 (cell division cycle 73)
- CPEB2 (cytoplasmic polyadenylation element binding protein 2)
- RPS6KA3 (ribosomal protein S6 kinase A3)
- PPP1CB (protein phosphatase 1 catalytic subunit beta)
- ZFAND3 (zinc finger AN1-type containing 3)
- XPO1 (exportin 1)
- YBX1 (Y-box binding protein 1)
- INSIG2 (insulin induced gene 2)
- RSRC2 (arginine and serine rich coiled-coil 2)
- TM9SF3 (transmembrane 9 superfamily member 3)
- RPS19 (ribosomal protein S19)
- RBPJ (recombination signal binding protein for immunoglobulin kappa J region)

Decreased expression (100):
ACTG1 HMGA2 HSP90AA1 IMMP2L RAD51B FHIT LAMB3 VCL LAMA4 EGR1 RCOR1 FRAS1 GPC5 SYNE2 HSPA5 TPT1 EXOC4 SLCO1B3-SLCO1B7 FHL2 KLF5 JARID2 CD55 RPS24 AHNAK PPP3CA
EIF4G3 MTAP MPRIP IER3 FLOT1 EFNB2 CCSER1 CUX1 HSP90B1 CMIP AKAP12 EHBP1 MAML3 RPL35A RASAL2 SGMS2 CREB5 CDK13 ANKRD17 ABR NAALADL2 ITGB1 EXT1 LPP ANXA2
ANK3 ITGB4 RPL34 CDHR3 NUP50 WWOX GAPDH CANX EMP1 VTI1A PCNX4 HDAC4 ARF1 INTS6 TENM3 RABGAP1L KRT18 AEBP2 LGALS12 S100A10 MYO1E SGPP2 RSL1D1 FOXP1 SMAD3
ZBTB7C AKAP13 FOS CDKAL1 UBAP2 PATJ SMYD3 HNRNPU DSG2 UBC RSU1 ARID1B ARHGEF10 EEF1B2 TAS2R14 MTHFD1L SEPTIN9 CRK BPTF S100A6 ZHX2 SORL1 HERC4 ZCCHC7 DOCK5
